Gene set: PF-06260933_KATO III
Species: Homo sapiens
Database: Harmonizome dataset Tahoe Therapeutics Tahoe 100M Perturbation Atlas
Description: PF-06260933 perturbation in KATO III cell line (Tahoe Therapeutics)
Set type: drug perturbation
Association: gene-drug perturbation associations by differential expression of gene following drug perturbation
Measurement: gene expression by RNA-seq

Increased expression (100):
- NDRG1 (N-myc downstream regulated 1)
- TMSB10 (thymosin beta 10)
- ESYT2 (extended synaptotagmin 2)
- P4HB (prolyl 4-hydroxylase subunit beta)
- POTEF (POTE ankyrin domain family member F)
- PDIA3 (protein disulfide isomerase family A member 3)
- P4HA1 (prolyl 4-hydroxylase subunit alpha 1)
- ERO1A (endoplasmic reticulum oxidoreductase 1 alpha)
- EIF1 (eukaryotic translation initiation factor 1)
- GOLGA4 (golgin A4)
- CLDN7 (claudin 7)
- EZR (ezrin)
- PPDPF (pancreatic progenitor cell differentiation and proliferation factor)
- CLDN4 (claudin 4)
- S100P (S100 calcium binding protein P)
- RPL35A (ribosomal protein L35a)
- S100A6 (S100 calcium binding protein A6)
- LAMB3 (laminin subunit beta 3)
- GPRC5A (G protein-coupled receptor class C group 5 member A)
- WDR45B (WD repeat domain 45B)
- TAX1BP1 (Tax1 binding protein 1)
- CD55 (CD55 molecule (Cromer blood group))
- KDM2A (lysine demethylase 2A)
- PGK1 (phosphoglycerate kinase 1)
- CEACAM5 (CEA cell adhesion molecule 5)
- FAM13A (family with sequence similarity 13 member A)
- KDM3A (lysine demethylase 3A)
- AREG (amphiregulin)
- HLA-A (major histocompatibility complex, class I, A)
- B2M (beta-2-microglobulin)
- OXSR1 (oxidative stress responsive kinase 1)
- ITGA6 (integrin subunit alpha 6)
- JUP (junction plakoglobin)
- KMT2E (lysine methyltransferase 2E (inactive))
- UBA6 (ubiquitin like modifier activating enzyme 6)
- S100A10 (S100 calcium binding protein A10)
- TFRC (transferrin receptor)
- FLNB (filamin B)
- FTH1 (ferritin heavy chain 1)
- GAPDH (glyceraldehyde-3-phosphate dehydrogenase)
- EMP1 (epithelial membrane protein 1)
- ZNF292 (zinc finger protein 292)
- S100A11 (S100 calcium binding protein A11)
- PKM (pyruvate kinase M1/2)
- ITGB4 (integrin subunit beta 4)
- SPINT2 (serine peptidase inhibitor, Kunitz type 2)
- MUC17 (mucin 17, cell surface associated)
- WSB1 (WD repeat and SOCS box containing 1)
- CD46 (CD46 molecule)
- GARS1 (glycyl-tRNA synthetase 1)
- LDHA (lactate dehydrogenase A)
- ANLN (anillin, actin binding protein)
- MYH14 (myosin heavy chain 14)
- PERP (p53 apoptosis effector related to PMP22)
- TINAGL1 (tubulointerstitial nephritis antigen like 1)
- TMBIM1 (transmembrane BAX inhibitor motif containing 1)
- PPARD (peroxisome proliferator activated receptor delta)
- CDK2AP2 (cyclin dependent kinase 2 associated protein 2)
- BIRC6 (baculoviral IAP repeat containing 6)
- CST3 (cystatin C)
- TMBIM6 (transmembrane BAX inhibitor motif containing 6)
- EIF2S2 (eukaryotic translation initiation factor 2 subunit beta)
- NUP58 (nucleoporin 58)
- RNMT (RNA guanine-7 methyltransferase)
- EEPD1 (endonuclease/exonuclease/phosphatase family domain containing 1)
- HMGA1 (high mobility group AT-hook 1)
- PPARG (peroxisome proliferator activated receptor gamma)
- C1GALT1 (core 1 synthase, glycoprotein-N-acetylgalactosamine 3-beta-galactosyltransferase 1)
- NCOR2 (nuclear receptor corepressor 2)
- S100A9 (S100 calcium binding protein A9)
- PTMA (prothymosin alpha)
- HYOU1 (hypoxia up-regulated 1)
- LRRFIP1 (LRR binding FLII interacting protein 1)
- CYB5R3 (cytochrome b5 reductase 3)
- RBCK1 (RANBP2-type and C3HC4-type zinc finger containing 1)
- RBPJ (recombination signal binding protein for immunoglobulin kappa J region)
- BHLHE40 (basic helix-loop-helix family member e40)
- RBM39 (RNA binding motif protein 39)
- FA2H (fatty acid 2-hydroxylase)
- SDCBP2 (syndecan binding protein 2)
- ZFAND3 (zinc finger AN1-type containing 3)
- RLF (RLF zinc finger)
- SRP54 (signal recognition particle 54)
- DLG1 (discs large MAGUK scaffold protein 1)
- PTPN12 (protein tyrosine phosphatase non-receptor type 12)
- PICALM (phosphatidylinositol binding clathrin assembly protein)
- KLK10 (kallikrein related peptidase 10)
- PLS1 (plastin 1)
- TMF1 (TATA element modulatory factor 1)
- NEDD9 (neural precursor cell expressed, developmentally down-regulated 9)
- IGF2BP2 (insulin like growth factor 2 mRNA binding protein 2)
- UBE2R2 (ubiquitin conjugating enzyme E2 R2)
- KCMF1 (potassium channel modulatory factor 1)
- PCBP2 (poly(rC) binding protein 2)
- LMNA (lamin A/C)
- RSF1 (remodeling and spacing factor 1)
- PPP2R2A (protein phosphatase 2 regulatory subunit Balpha)
- BTG1 (BTG anti-proliferation factor 1)
- AGR3 (anterior gradient 3, protein disulphide isomerase family member)
- NBEAL1 (neurobeachin like 1)

Decreased expression (100):
FGFR2, MAML2, GMDS, SPTBN1, STAT1, PTPRK, TMC5, LMO7, ASPH, HSPA5, HSPA8, KLF5, RUNX1, IMMP2L, TM4SF1, TPT1, EHBP1, AHR, LPP, EXOC4, HSP90AA1, MACC1, HSP90AB1, RAD51B, MBNL2,
ATF7IP2, POF1B, AGAP1, VCL, ATP1B1, SEPTIN9, HNRNPA2B1, SP100, TNFRSF21, ITGA2, SLC20A2, CDK6, WWOX, NEDD4L, GFPT1, PARP14, MTUS1, SYNE2, CANX, TMTC2, SLC38A2, SAMD12, NCOA7, ZC3H12B, BCL2L1,
UBASH3B, TMEM123, ATXN1, GOLGB1, MYO1D, MECOM, INTS6, TRPS1, MYOF, MCU, PDLIM5, ACTN4, LOC102724023, EIF2AK2, SH3RF1, PDIA4, H1-0, FNDC3B, GPHN, NFIB, APP, DIAPH2, ANK3, LCN2, MTAP,
BTBD9, SPIDR, ETV6, SKAP1, RPL26, RNF213, XAF1, PLSCR1, PCDH7, LRBA, TANC1, NCEH1, EIF4G3, MYH9, RPS2, AGR2, SLC7A11, CLDN1, PRELID2, TAS2R14, PARP4, MAML3, XKR6, CATSPERB, FHIT
